# Striatum Protein Module pM46 (Brown4) PMID26900923

Organism: Homo sapiens
Source: Enrichr library HDSigDB Human 2021
Set type: gene signatures collected for Huntington's disease research
Resource: https://www.hdinhd.org/

Genes (185):
ABCF1, ACBD3, ACOT1, ACOT2, ADSS1, AGPAT4, AHSA1, AIF1L, AKAP12, ALAD, ANKFY1, AP1G1, APEH, ARAF, ARL2BP, ATAD1, ATL3, ATP6AP2, ATP6V1H, BBS1, BIRC6, BROX, BTBD8, CAPN2, CARNS1,
CCNH, CETN3, CHL1, CHM, CHML, CLPTM1L, CLYBL, CMBL, CNOT7, COPS6, CRPPA, CSDE1, CTSB, CWC15, CYGB, CYP20A1, DENND10, DENND10P1, DGKG, DHX36, DIRAS1, DNAJC27, DOCK11, DYNLT3, EIF4H,
EIF5B, ELAPOR1, EXOC1, FAAH, FAIM2, FBXW11, FGF12, FYTTD1, GALNS, GFPT1, GLA, GLRX3, GNAO1, GTF2B, GTF2H2, GTF2H2C, GTF2H2C_2, HARS2, HBS1L, HDAC6, HMGN5, KCNA1, KIFBP, KTI12, LBHD2,
LCP1, LNPEP, LRBA, LRRC8D, LTN1, MAGED1, MAP1B, MAP2, MAPT, MECP2, MID2, MINDY2, MRPL21, MRPL50, MTDH, MTREX, MYBBP1A, NAGLU, NBAS, NFS1, NIPBL, NTAQ1, NUDCD1, NUDT14, NUP85,
NUTF2, NXF1, PEX5L, PHF3, PLCG1, PLCL2, PLIN4, POGZ, PPIG, PRRC1, PRRC2C, PSMB7, PSME1, PTPRF, PTRH2, PUF60, QDPR, QPCT, RAB10, RAB22A, RABEPK, RANBP3, RAP1B, RAP1BL, RASSF8,
RC3H1, RCN2, REEP2, RMDN3, RPA3, RPL23A, RPL3, RRAGC, S100B, SAP130, SEC23A, SERBP1, SET, SETSIP, SF3A1, SLC12A6, SLC20A2, SLC9A6, SMDT1, SMPDL3B, SNX25, SPCS3, SPOCK2, SPTLC1, SRP68,
SYN2, SYN3, TANC1, TCEAL3, TCEAL5, TCP11L1, THOC2, THRAP3, TM9SF3, TNC, TOMM22, TRIP12, TSFM, TSPAN15, TTC27, TTC3, TTC33, TUB, TUBG1, TUBG2, UBE2A, UBE2L3, UBE2L5, UBR1, UEVLD,
ULK2, USO1, VPS16, WDR26, WDR59, WIPF2, ZFAND5, ZFYVE9, ZMAT2, ZMYM2

Study: PMID:26900923
